Gene list: heregulin GSE57547 mcf7:188
Species: Homo sapiens
Database: Enrichr library MCF7 Perturbations from GEO
Study: GSE57547
Set type: genes differentially expressed in MCF7 cells after a perturbation
Resource: http://www.ncbi.nlm.nih.gov/geo/

Up-regulated or higher (368):
RCC2, HNRNPAB, BANF1, CFL1, NBPF11, AP3S1, AZIN1, ZNF593, TCERG1, ATP1B1, GPRC5A, AKT1, RBMS1, EIF4H, RNPS1, ZYX, TEX2, TAX1BP3, CAP1, PA2G4, UBE2C, TRIM28, PTMAP5, MEA1, CDK2AP1,
WDR3, LOXL1, CCT2, SNHG1, TSPAN13, WDR45B, RAB13, SYNGR2, ARHGAP12, KRT19, BLOC1S2, TUBB6, LSR, BOLA2, EMC6, ATP5MG, ACTG1, CCDC6, EGR1, VASP, DNTTIP2, SHISA2, PEDS1, NME7, HIF1A,
ACTN4, SOX9, EID1, KRT80, RAB8A, JUP, TUBB, MAT2A, SF3B4, PFDN2, MAPRE1, MRGBP, DUSP4, KPNB1, AHSA1, ARCN1, FTH1P5, DIMT1, ATF4, SFN, EGR3, MAPK6, PMEPA1, SEPHS2, TRMT112,
GDI1, PEA15, DYNLT3, MRFAP1, HOMER1, CMC2, YTHDF1, WDR1, H1-0, LOC100509764, MAL2, HSPE1, RPS26, RGS19, MYL12B, UBE2S, DHCR24, GLO1, NOP58, ISG20, NBPF15, CAPZB, CYP51A1, VCL, LASP1,
LOC100507507, PITPNB, OXTR, F8A1, MIR21, RRS1, BZW2, RBM38, AMD1, DUS1L, ZNF410, FHL2, MIR1244-3, GNPNAT1, TRA2B, HMGCR, SDC4, XPOT, PPP4C, IER5, CORO1A, MRPL49, NAA60, RTN4, KLF10,
CEBPB, UBA2, SRSF2, DKK1, GLRX2, GNG5, LXN, SLC39A4, KCTD13, SLC12A2, EEF1A1P9, SET, CALM1, TUBB3, TM4SF1, GCH1, EIF4A1, SH3BGRL3, PABPC4, NRAS, SLC25A32, EEF1A2, CAPN8, PNPT1, PLOD3,
IDI1, MRPL18, IER5L, NOP2, ETF1, SLC7A5, ERRFI1, CRABP2, ACTN1, PFKP, PRMT6, PTBP1, TXNDC5, PHLDA1, KRT8, GNA13, IFRD1, BUB3, G6PD, BLCAP, S100A10, ANXA2, PALLD, KTN1, RAB10,
GTF3C6, ARPC3, EPCAM, PCBP1, BASP1, GTF3C1, SRSF1, FASN, STAU1, EZR, KARS1, ACTR3, DNAJB11, PTDSS1, LDHA, SNRPB, SELENOS, SRP19, DNAJA1, DKC1, CCNH, DDX21, RPL22L1, WDR75, SYTL2,
S100A16, HSP90AB1, FAU, EIF2D, SS18L1, ABCC1, ADRM1, IER2, GCSHP5, TERF2IP, SLC1A5, GOT2, MTPN, AQP3, CRELD2, FLNA, HYOU1, ZFP36L2, C1QBP, SEC61B, PEBP1, MRPL32, CERS2, SRM, SRSF7,
BAZ1A, INSIG1, RPL7L1, TLNRD1, PPP2CA, F2RL1, SACK1H, DVL1, HSPH1, MED13, MAP3K1, DUSP5, RPL4, NME1, CCND1, CBX4, RPF2, CCT3, VMP1, ENOPH1, MREG, KRT81, GOLPH3, STMN3, CYCS,
PKM, JPT1, ISOC1, PLK2, MYL12A, DYNLL1, YWHAZ, MIR4435-2HG, CDH1, ADO, IER3, LYSMD2, MYADM, SRXN1, PHLDA2, RND3, CORO1C, FHOD1, SEMA3C, MYH9, TNFRSF12A, PRKAR1A, RAP1B, TOP1, SQLE,
IFNGR2, CSNK2B, TNFRSF21, NOL11, MYO1B, KRT18, MNX1, CCT5, PLSCR3, R3HDM4, RRP1B, CSRP1, PRDX1, DNAJC2, SCD, ISG15, PTRH2, HNRNPK, HMGN1, ARF4, HMGB1, MRPL3, UBE2NL, SERINC5, NMD3,
DHCR7, SEM1, ID1, KIAA1191, DANCR, SDCBP, SLC25A39, UBR7, SNRPF, DIABLO, IRX3, NAA20, TMED9, CHSY1, HSPA5, KIF5B, SPATA20, PPP1R15B, SUCO, HGS, GAR1, ATP5F1C, ARPC5L, SPATA2L, ARL6IP1,
RPS6KB1, ABCE1, NDUFA12, ITGB6, MSMO1, RNF114, DOK7, TUFT1, CIAO2B, SEH1L, EIF4A2, MIR22HG, SPATA24, IGF1R, PTP4A1, S100A11, YWHAG, THOC3, MGRN1, LRRC8A, MARCKSL1, TOMM5, ABCC3, SMIM15, AREG,
JUND, ACTB, RASD1, PIM3, JARID2, UGDH, SH3BP5, TUBB4B, NOLC1, METRNL, ODC1, PSMD12, HPCAL1, CACNG4, BZW1, ZFP36, CCT6A, ZNF706

Down-regulated or lower (232):
LSM3, DSTN, YPEL3, MUC1, EPB41L4A-AS1, RPS3, RPL10A, APEX1, RPL35, RPS27A, OST4, TATDN1, DHX40, NDUFA13, BRIP1, RPL27, BPTF, SDHA, KLHDC2, FTH1, FIS1, CD24, ETFA, HMGN2, COX7C,
RPL8, GRN, NDUFAB1, SLC2A10, RPS12, PLK1, RPL30, BLVRB, RPLP0P6, RPA3, PAN3, PTPRO, PRR15L, TPBG, ITM2B, COX7A2, LAPTM4A, CCNG1, MT-CO3, MGME1, RPS13, EVL, CSDE1, BCAP31, H2BC21,
ATOSA, S100P, BCAS2, COXFA4, RPL9, MT-CO2, NDUFB5, CUTA, GABARAP, H2BC5, H2BC8, TFF3, DAD1, RPS25, MT-ND3, SSR4, RPL23A, H2AC6, ST6GALNAC2, EOLA2, H2AZ1, TIMP1, PSME1, APOD, GTF2IP1,
C6orf141, TMEM205, MAGED2, EOLA1, SCUBE2, IGFBP4, PSMA6, SDHAP1, RRM1, MRPL53, MRPS24, VAMP8, TSTD1, MT-ND4, TMSB4X, TPX2, SLC35E2B, NRIP1, RHOA, CEP15, RPS2, PRR13, UBC, SLC38A2, SNHG19,
SNRPD2, UBB, RPL34, ANP32B, RPS4X, TMBIM6, AGR2, SRSF9, RPS16, WASHC2C, CDK5RAP3, XBP1, RPS27, B2M, PPM1D, RGL2, TXNIP, ZFAS1, FXYD3, PPT1, ERH, NME1-NME2, SURF1, RPL29, EEF1G,
RNASEK, SGCG, NAGK, H3P6, UXT, PKD1P1, ATRAID, PSMD8, RPL11, BTG1, RPS3A, RPS5, RPS21, MLPH, RPL21, UQCRH, SLC25A5, UFC1, SH3BGRL, RPL12, PRR11, MT-ND2, MRPL33, HBP1, HSPB1,
PAIP2, RPL41, GSTM3, ATP6V0D1, HINT1, TPT1, ACADVL, LGALS3, TMSB10, HSPA8, SPPL2A, CHCHD2, CDIPT, CTSD, LLGL2, CREB3L4, PRDX4, CS, CST3, SPINT2, RPL13A, PIGP, ISCU, CKS1B, RPL6,
HSP90AA1, ANKRD36B, HILPDA, SLC25A6, BCAS3, AGR3, UBA52, WWP1, PARK7, NHP2, RPS14P3, NDUFB9, PILRB, MDH2, GDPD3, EIF3H, EIF3L, DSP, RPS29, TUBA1A, TCF25, HACD3, PMS2P9, RPS9, CCNI,
PRPF8, CTSA, PSMA7, ERBB3, RPN2, ERP29, TOMM7, MT-CO1, NDUFB11, EXOC1, TALDO1, GLA, ZDHHC7, LDOC1, AMIGO2, HMGB2, RPL32, UQCRFS1, RPS11, RPL31, FTL, ARMCX1, BACC1, TIMMDC1, NDUFS2,
GABARAPL2, H2AC19, RHOBTB3, GSE1, PNRC1, ATOX1, MSMB
